Gene set: rolipram-6730
Species: Homo sapiens
Database: Harmonizome dataset CMAP Signatures of Differentially Expressed Genes for Small Molecules
Set type: small molecule perturbation
Association: gene-small molecule associations by differential expression of gene following small molecule perturbation
Measurement: gene expression by microarray

Increased expression (97):
- TTLL1 (TTL family tubulin polyglutamylase complex subunit L1)
- POU2F2 (POU class 2 homeobox 2)
- CASP10 (caspase 10)
- OAS1 (2'-5'-oligoadenylate synthetase 1)
- RIN3 (Ras and Rab interactor 3)
- STC1 (stanniocalcin 1)
- ACTA2 (actin alpha 2, smooth muscle)
- ISG20 (interferon stimulated exonuclease gene 20)
- TSGA10 (testis specific 10)
- RUNX1 (RUNX family transcription factor 1)
- KRT86 (keratin 86)
- NSD3 (nuclear receptor binding SET domain protein 3)
- DCC (DCC netrin 1 receptor)
- MFAP3L (microfibril associated protein 3 like)
- MX1 (MX dynamin like GTPase 1)
- MCTP2 (multiple C2 and transmembrane domain containing 2)
- CLSTN3 (calsyntenin 3)
- TFEB (transcription factor EB)
- CHRNA4 (cholinergic receptor nicotinic alpha 4 subunit)
- OR2B6 (olfactory receptor family 2 subfamily B member 6)
- TAF6L (TATA-box binding protein associated factor 6 like)
- MRPS12 (mitochondrial ribosomal protein S12)
- LCOR (ligand dependent nuclear receptor corepressor)
- NPR2 (natriuretic peptide receptor 2)
- CAMK2A (calcium/calmodulin dependent protein kinase II alpha)
- KIAA0485
- PCDH17 (protocadherin 17)
- ZC3H7B (zinc finger CCCH-type containing 7B)
- PPP4R4 (protein phosphatase 4 regulatory subunit 4)
- CCDC71 (coiled-coil domain containing 71)
- DUSP1 (dual specificity phosphatase 1)
- BBC3 (BCL2 binding component 3)
- FKRP (fukutin related protein)
- ZNF518A (zinc finger protein 518A)
- CR1 (complement C3b/C4b receptor 1 (Knops blood group))
- RAI2 (retinoic acid induced 2)
- LEFTY2 (left-right determination factor 2)
- FUT3 (fucosyltransferase 3 (Lewis blood group))
- CLCA2 (chloride channel accessory 2)
- HLF (HLF transcription factor, PAR bZIP family member)
- EFR3B (EFR3 homolog B)
- CDK13 (cyclin dependent kinase 13)
- BAGE (B melanoma antigen)
- RB1 (RB transcriptional corepressor 1)
- PARVA (parvin alpha)
- AP2A2 (adaptor related protein complex 2 subunit alpha 2)
- TENM1 (teneurin transmembrane protein 1)
- PRDM10 (PR/SET domain 10)
- MPPE1 (metallophosphoesterase 1)
- EPB41L1 (erythrocyte membrane protein band 4.1 like 1)
- CACNB1 (calcium voltage-gated channel auxiliary subunit beta 1)
- MS4A2 (membrane spanning 4-domains A2)
- ELOVL5 (ELOVL fatty acid elongase 5)
- PTP4A3 (protein tyrosine phosphatase 4A3)
- TFAP2B (transcription factor AP-2 beta)
- CACNA2D2 (calcium voltage-gated channel auxiliary subunit alpha2delta 2)
- LMOD1 (leiomodin 1)
- SFRP4 (secreted frizzled related protein 4)
- MCC (MCC regulator of Wnt signaling pathway)
- IDH2 (isocitrate dehydrogenase (NADP(+)) 2)
- DST (dystonin)
- CAMK2B (calcium/calmodulin dependent protein kinase II beta)
- IL11 (interleukin 11)
- ZNF609 (zinc finger protein 609)
- VPS53 (VPS53 subunit of GARP complex)
- LIPG (lipase G, endothelial type)
- TNFSF15 (TNF superfamily member 15)
- DMBT1 (deleted in malignant brain tumors 1)
- ATF7IP (activating transcription factor 7 interacting protein)
- CD44 (CD44 molecule (IN blood group))
- MTMR3 (myotubularin related protein 3)
- ANGPTL2 (angiopoietin like 2)
- NTRK2 (neurotrophic receptor tyrosine kinase 2)
- PTGDR2 (prostaglandin D2 receptor 2)
- ZNF710 (zinc finger protein 710)
- GOLGA8A (golgin A8 family member A)
- SEC61A2 (SEC61 translocon subunit alpha 2)
- BMP8B (bone morphogenetic protein 8b)
- TPM3 (tropomyosin 3)
- IGLJ3 (immunoglobulin lambda joining 3)
- PLXNC1 (plexin C1)
- STAT6 (signal transducer and activator of transcription 6)
- GABRQ (gamma-aminobutyric acid type A receptor subunit theta)
- LRP4 (LDL receptor related protein 4)
- CDC42 (cell division cycle 42)
- ZNF783 (zinc finger protein 783)
- AFF2 (ALF transcription elongation factor 2)
- OR1D2 (olfactory receptor family 1 subfamily D member 2)
- LTBP4 (latent transforming growth factor beta binding protein 4)
- SLAMF7 (SLAM family member 7)
- ATF6B (activating transcription factor 6 beta)
- RPS3A (ribosomal protein S3A)
- IGHA1 (immunoglobulin heavy constant alpha 1)
- RBFA (ribosome binding factor A)
- SPAG11A (sperm associated antigen 11A)
- SPACA9 (sperm acrosome associated 9)
- STX7 (syntaxin 7)

Decreased expression (97):
DNAJB5, RIN1, POMT2, IFT140, IL36RN, H2AC17, WNT10B, CLDN1, CCDC198, PACS1, FLT4, CARTPT, CNN1, JHY, ZNF10, SULT1B1, MMP13, CBLIF, H3C1, KCNN1, HIRA, NINJ1, EPHA7, LINC00597, RAPGEFL1,
DAGLA, FGF23, KPTN, ZNF84, CIDEC, FKBP1B, BATF3, HOOK1, GARRE1, OVGP1, GRAMD1C, RPGRIP1L, SALL2, SERPINI1, WNT1, PRAMEF10, FBXO2, GUCY1B2, IBA57, C9orf40, P3H4, FAT4, ASB8, SLC16A6, CPZ,
CYP39A1, C1RL, REV3L, B4GALNT1, PLAG1, TESK1, PID1, CYP7B1, SAMSN1, ZNF862, RTL10, POLL, TBXAS1, AFAP1, IFT54, APOL6, LIN7B, OSR2, CRYBB2P1, CD79A, ZNHIT2, SETD6, LZTR1, STAG3L4, ARMC6,
PKD2L2, GREB1L, PLCD1, DNAL4, NEUROD1, CHAC1, LHPP, TMBIM1, P2RY6, GATA4, NPFFR1, PLEKHB1, SLC22A1, OR2F1, MAP3K7CL, LRRK1, MINDY3, ACE, TLR2, TMEM53, HOXA7, TRPV1
